Gene set: LJP005 PC3 24H-buparlisib-10
Species: Homo sapiens
Database: Enrichr library LINCS L1000 Chem Pert
Set type: genes differentially expressed after treatment with a drug or compound
Resource: https://clue.io/

Up-regulated or higher (93):
RCN3, H2BC5, MLPH, DLC1, RARRES1, KIF14, SAT1, CRIM1, ZBTB16, CTSH, BCAM, TRAK1, LOXL2, HMG20B, S100P, APOLD1, GSN, BRD8, TIMP3, CAB39, MEF2C, KRT14, TACC1, BASP1, GRIA2,
IRS1, RND3, CCDC92, TXNIP, TFF1, CCNG2, MAP7, ZIC1, HDAC6, EMP1, CENPE, CEACAM6, KLF6, KLHL24, CLPTM1, YKT6, GALNT10, F3, KRT19, PLK1, CYBRD1, SLC2A10, PDLIM5, CD55, FXR1,
MAFF, FNBP1, GALC, HMGB3, DSC2, OLFML2B, GOLGA8H, AGR2, MARK4, CLASRP, PDGFD, AURKA, GJA1, PADI2, FOXO4, CRABP2, FCGRT, GAS6, AMOTL2, GABBR2, H1-2, NPIPA1, CCN1, TUBA1A, RELB,
KIF20A, DCLK1, TSPAN4, HSD17B11, CDH11, IGFBP7, LYPD3, SATB2, RTN2, SRGN, LPAR1, CCN2, H2BC8, UAP1, PRSS23, ST3GAL5, SERPINE1, TIPARP

Down-regulated or lower (106):
- WARS1 (tryptophanyl-tRNA synthetase 1)
- STRA13
- TARS1 (threonyl-tRNA synthetase 1)
- CFH (complement factor H)
- HILPDA (hypoxia inducible lipid droplet associated)
- PCNA (proliferating cell nuclear antigen)
- GINS1 (GINS complex subunit 1)
- CD52 (CD52 molecule)
- MMP1 (matrix metallopeptidase 1)
- IFI44L (interferon induced protein 44 like)
- TXNDC9 (thioredoxin domain containing 9)
- CDC25A (cell division cycle 25A)
- MCM2 (minichromosome maintenance complex component 2)
- SPON1 (spondin 1)
- COL1A2 (collagen type I alpha 2 chain)
- MAPKAPK3 (MAPK activated protein kinase 3)
- MTHFD1 (methylenetetrahydrofolate dehydrogenase, cyclohydrolase and formyltetrahydrofolate synthetase 1)
- ABHD3 (abhydrolase domain containing 3, phospholipase)
- GUCY1B1 (guanylate cyclase 1 soluble subunit beta 1)
- EIF5A (eukaryotic translation initiation factor 5A)
- L1CAM (L1 cell adhesion molecule)
- PRIM1 (DNA primase subunit 1)
- HSPA14 (heat shock protein family A (Hsp70) member 14)
- FEN1 (flap structure-specific endonuclease 1)
- TMEM126B (transmembrane protein 126B)
- ADH1B (alcohol dehydrogenase 1B (class I), beta polypeptide)
- RFC2 (replication factor C subunit 2)
- TFRC (transferrin receptor)
- COPS3 (COP9 signalosome subunit 3)
- G0S2 (G0/G1 switch 2)
- MCM5 (minichromosome maintenance complex component 5)
- DTL (denticleless E3 ubiquitin protein ligase adapter)
- LAPTM4B (lysosomal protein transmembrane 4 beta)
- KCNJ16 (potassium inwardly rectifying channel subfamily J member 16)
- CD58 (CD58 molecule)
- PHLDA2 (pleckstrin homology like domain family A member 2)
- CHEK1 (checkpoint kinase 1)
- ORC1 (origin recognition complex subunit 1)
- TSEN2 (tRNA splicing endonuclease subunit 2)
- PSPH (phosphoserine phosphatase)
- CCNE2 (cyclin E2)
- CYB5A (cytochrome b5 type A)
- CXADR (CXADR cell adhesion molecule)
- GCH1 (GTP cyclohydrolase 1)
- MCM10 (minichromosome maintenance 10 replication initiation factor)
- MCM6 (minichromosome maintenance complex component 6)
- ELOVL6 (ELOVL fatty acid elongase 6)
- MSH6 (mutS homolog 6)
- KDM5D (lysine demethylase 5D)
- AKR1C3 (aldo-keto reductase family 1 member C3)
- FADS1 (fatty acid desaturase 1)
- NCAPD3 (non-SMC condensin II complex subunit D3)
- IL1B (interleukin 1 beta)
- SERPINE2 (serpin family E member 2)
- NREP (neuronal regeneration related protein)
- CDC6 (cell division cycle 6)
- SMCO4 (single-pass membrane protein with coiled-coil domains 4)
- POLE2 (DNA polymerase epsilon 2, accessory subunit)
- STEAP1 (STEAP family member 1)
- ADM (adrenomedullin)
- TNFAIP8 (TNF alpha induced protein 8)
- PCLAF (PCNA clamp associated factor)
- RBP1 (retinol binding protein 1)
- RRM2 (ribonucleotide reductase regulatory subunit M2)
- GGCT (gamma-glutamylcyclotransferase)
- HSPA6 (heat shock protein family A (Hsp70) member 6)
- DDIT4 (DNA damage inducible transcript 4)
- CDC7 (cell division cycle 7)
- NKX3-1 (NK3 homeobox 1)
- MYH10 (myosin heavy chain 10)
- H4C3 (H4 clustered histone 3)
- DDX3Y (DEAD-box helicase 3 Y-linked)
- C7 (complement C7)
- GUCY1A1 (guanylate cyclase 1 soluble subunit alpha 1)
- SRPRB (SRP receptor subunit beta)
- AKR1C1 (aldo-keto reductase family 1 member C1)
- PAK1IP1 (PAK1 interacting protein 1)
- PELO (pelota mRNA surveillance and ribosome rescue factor)
- ITPR1 (inositol 1,4,5-trisphosphate receptor type 1)
- INSIG1 (insulin induced gene 1)
- MCM3 (minichromosome maintenance complex component 3)
- GMNN (geminin DNA replication inhibitor)
- CALML4 (calmodulin like 4)
- BST2 (bone marrow stromal cell antigen 2)
- DCTPP1 (dCTP pyrophosphatase 1)
- CXCL9 (C-X-C motif chemokine ligand 9)
- TYMS (thymidylate synthetase)
- LTB (lymphotoxin beta)
- RGS2 (regulator of G protein signaling 2)
- PSAT1 (phosphoserine aminotransferase 1)
- CLEC7A (C-type lectin domain containing 7A)
- IL13RA2 (interleukin 13 receptor subunit alpha 2)
- BNIP3 (BCL2 interacting protein 3)
- PSMA3 (proteasome 20S subunit alpha 3)
- AK4 (adenylate kinase 4)
- AKR1C2 (aldo-keto reductase family 1 member C2)
- ARG2 (arginase 2)
- FAM162A (family with sequence similarity 162 member A)
- GLRX2 (glutaredoxin 2)
- CXCL11 (C-X-C motif chemokine ligand 11)
- BMP4 (bone morphogenetic protein 4)
- GINS2 (GINS complex subunit 2)
- MELK (maternal embryonic leucine zipper kinase)
- DPYSL3 (dihydropyrimidinase like 3)
- SCD (stearoyl-CoA desaturase)
- CXCL10 (C-X-C motif chemokine ligand 10)
